# Bmpr1a KO mouse GSE48092 sample 1623

Organism: Mus musculus
Source: Enrichr library Gene Perturbations from GEO
Set type: genes differentially expressed after knockdown, knockout, mutation or overexpression of the named gene
Resource: http://www.ncbi.nlm.nih.gov/geo/

Up-regulated or higher (435):
Dppa5a, Mir381, Cyyr1, Gpa33, Clvs2, Tfdp1, Ephx2, Nes, Plagl1, Vat1l, Krt19, Eif1ad7, Snora70, Nefm, Snapc1, Mir300, Zdbf2, Timp1, Lncenc1, Dhx33, Nxf7, Meioc, A630089N07Rik, Adk, Fam32a,
Irx5, Dcbld1, Slc20a2, Abcb10, Fasn, Etv5, Rfwd3, Epha2, Psd4, Zfp930, Asf1b, Syn1, Hook3, Mir409, Hmgcll1, Slc20a1, Cars2, Kat6a, Idh1, Spry4, Eif4a3l1, Gan, Kcnk6, Zfp936, Rab8a,
Atmin, Pnma5, Hormad2, Tdpoz7, Cnn1, 4930447C04Rik, Urb2, Aim2, Alyreffm9, Morc1, Mdm2, Nxn, Plk3, Eif1ad15, Efhc2, BC049692, Trp53i11, Snord14e, Esrrb, Fbxo25, Slc5a5, Mir377, Trpv2, Tcf25, C77370,
Gjb3, Klk1b22, Orc6, Tasor, Alyreffm4, Mvd, Dhx38, Gen1, Hspb8, Elac2, Enc1, Mir127, Klf6, Wnk3, Tdpoz3, L1td1, Fam177a, Plau, Snx25, Ca3, Taf1, Myof, Bcl6b, Mt2, Dkkl1,
Dppa3, Gpr155, Dync2h1, Spta1, Zswim4, Btg2, AF357341, Etv1, Rbbp6, Mir410, Diaph2, Rhob, Dcxr, Hes6, Zscan4b, Snord68, Gria3, Zfp640, Acsl1, Atxn1l, Chm, Otud7a, Syt11, Zfp365, Niban1,
Adgrg1, Eda2r, Stmn4, Slc39a14, Krt8, Triml1, Pcsk2, B230325K18Rik, Atf3, Ranbp10, Pim2, Crtap, Btbd19, Chd9, Morc2a, Cxcl10, Rap2b, Eps8, Def6, Arid5b, Tfap2c, Ranbp17, Mtmr11, L1cam, Fbxw9,
Mir380, Smarcad1, Map1b, Zfp42, Pramel50, Dnmt3l, Pramel19, Pierce1, Etv4, Zfp1000, Gm13043, Arap2, Neurod1, Mir20a, Pla2g4a, Vac14, Slc35e1, Psma8, Tex15, Tubb3, Cd82, Spopfm2, Ogfod1, Lpar4, Rex2,
Arc, Ripk3, Trap1a, Mir369, Lyn, Rhox9, Hprt1, Crmp1, Mtcl3, Tubb2b, Snora69, Cdyl2, Fbxo15, Zcchc12, Anks1b, Neto2, Ccn3, Magea9, Ciapin1, Mir543, Nt5e, Tug1, Dusp4, Snrpn, Mir106a,
Dppa2, Mt1, Vim, Fst, Sec14l4, Mir487b, Cd80, Vps36, Eif1a, Wdr35, Trh, Ctxn1, Ttc13, Plaur, Vcan, BC147527, Pecam1, Ier2, Ccnd2, Nxf3, Ccm2, Mir19b-1, Hsd17b14, Vgf, Egr1,
Mcm3ap, Cripto, Mir668, Laptm5, Xlr4c, Casp3, Gab1, Tmem92, Cenpt, Myo9b, Syp, Usp26, Vps53, Lrrc28, Ccdc120, Lif, Phlda1, Sfmbt2, Cnep1r1, Mir134, Tcea3, Dennd2c, Peg10, Snord49b, Slc25a12,
H1f1, Galnt7, Ctns, Mob3a, Snord33, Rev1, Npy1r, Adcy1, Cxcl16, Zfp998, Shisa6, Esrp2, Has2, Wdr47, Sntb2, BB287469, BC067074, Apba2, Capn2, Fetub, Magel2, Gdf3, Dusp3, Gna15, Gm5424,
Herpud1, Mir679, Gng3, Eomes, Mir337, Tfrc, Slc23a1, H19, Nckap1l, Slc39a4, Gimap9, Rai14, Aacs, Zfp997, Ano3, Phaf1, Adgre5, Gucy1a2, Inpp5d, Tdpoz8, Shisal1, Alad, Nqo1, Lonrf3, Ciart,
Ndn, Dda1, Pros1, Cpeb1, Mcam, Tceal8, Mageb16-ps1, Ap1g1, Zfp980, Impact, Mir496a, Ckap2, Plk2, Tek, Calml4, Ssh2, Slc10a7, Spp1, Shisa4, Ifitm3, Dusp6, Fmr1nb, Klhl13, Dusp1, Cdkn1a,
Zfp142, Nefl, Ebf1, Wdr83os, Zfp600, Hmox1, Snord52, Mir433, Sp110, Slit3, 2610005L07Rik, Lamp1, Rps4l, Slc17a9, Usp17lb, Fundc1, Ptgr1, Smc1b, Fat1, Rps13, Tbc1d25, Ddit4l, Zfp719, AU018091, Cpt1a,
Nr0b1, Mir485, Sgk1, Tdh, Xist, Zfp979, Mycn, Tfpi, Snord49a, Qprt, Rps11, Elf3, Nsdhl, Cyb5b, Mir19a, Cpne2, Mir431, Spry2, Rpl10l, Lpar6, Gm1995, Prmt9, Usp17la, Atp11a, Akr1b8,
Mir541, AF357355, Mir539, N4bp1, Nnat, Zfp62, Slc9a7, H2ac1, Tacstd2, Cyld, Meg3, Pm20d1, Jund, Acox1, Psors1c2, Cdh2, Tdrd12, Eif1ad6, Msantd5f10, Nrk, Hsf2bp, Ap1m1, Armc6, Xlr5a, Prph,
Rpp25, Slc4a11, Magohb, Pramel13, Srp54c, Triml2, Dusp16, Nup93, Bcor, Mir382, Mir675, Bscl2, Rian, Gas6, Commd3, Mir154, Mir329, Xlr3b, Eng, Msmo1, Slc38a7, Snord116, Cyria, Mir19b-2, Cklf,
Rrad, Wwp2, Large1, Alg13, Mir411, Spred3, Ubxn2b, Gap43, Peg3, Cbr3

Down-regulated or lower (165):
2610528J11Rik, Adss1, Akr1e1, Aldh6a1, Arhgap29, Arrdc4, Atp1b1, Bcap29, Bmp4, Bmpr1a, Bnip3, Bphl, Camk2d, Ccdc138, Ccl27a, Ccl27al, Cda, Cdc25c, Cdhr1, Cdkn1c, Cfap300, Clic5, Col1a2, Colec12, Coq8a,
Crabp2, Creb3l2, Scp2, Cxcl12, Cyp26a1, Dab2, Ddx3y, Dhdh, Dhrs3, Dmrt1, Dock5, Eif2s3y, Enpp2, Enpp5, Epha7, Eya4, Fbxo36, Fgfr2, Foxd4, G530011O06Rik, Gabarapl1, Gbp2, Gbp2b, Gli2, Gm10340,
Gm2237, Gm3020, Gm3636, Gm5797, Got1l1, Gpc3, Gpc4, Grb10, Greb1l, Gsap, H13, H2-Ab1, H2-K2, H2-Q5, Igf1r, Igf2, Igf2bp2, Igfbp2, Insig1, Insl6, Kdm8, Kirrel1, Large2, Lats2, Lefty1,
Lgmn, Lrp2, Matn3, Mea1, Micu2, Mid1, Mnd1, Msi1, Myl3, Naxe, Nr2f2, Nt5c3, Ntn1, Nudt4, P4ha1, Pard6b, Pawr, Pcdh7, Pde11a, Pde1b, Pdk2, Pdpn, Pfkfb3, Pgm2, Phlda2,
Pknox2, Pla2g1b, Plekhf1, Pmaip1, Polg, Ppp1r1a, Prkar2b, Prkce, Prox1, Prss23, Prxl2a, Ptprm, Pttg1, Pmp22, Rbm24, Rbmx, Rdh10, Rgl3, Rlbp1, Rnf128, Rpa3, Satb1, Selenop, Sema3c, Sfrp1,
Sfrp2, Sil1, Skida1, Slc22a23, Slc22a3, Slc2a12, Slc2a3, Slc31a1, Slc35f2, Slc39a8, Slc44a1, Slc6a15, Smim14, Snord34, Sort1, Spg11, St8sia2, Steap3, Stk17b, Stom, Stx7, Sycp3, Tapbp, Tfdp2, Tgfbr3,
Tmcc3, Tmem106c, Tnnc1, Trmt9b, Tspan9, Tube1, Txnip, Unc93b1, Uty, Vasn, Vegfa, Vnn1, Wtip, Zbtb16, Zbtb25

Study: GSE48092
